# Mitomycin

Organism: Homo sapiens
Source: Enrichr library LINCS L1000 Chem Pert Consensus Sigs
Set type: genes differentially expressed after treatment with a drug or compound
Resource: https://maayanlab.cloud/sigcom-lincs/#/Download

Up-regulated or higher (242):
THAP10, NUP85, PMAIP1, SERPINB5, ADRB2, CTSV, NSUN5, CALHM2, EGR2, TMEM243, NIT2, ADO, PHLDA3, ZNF32, RPS5, HLA-F, FXYD3, GAA, TUFT1, PRNP, HDHD3, ANXA4, SEMA3C, RABGGTB, HOPX,
SLC16A1, FAS, SPAG4, LYZ, PTGER4, SERPINF1, SIRT7, ADAMTS1, ANKRD49, CDS1, CHGB, RPL36, DUSP14, PRPF4, GOLGA8H, DMTF1, FHL1, MSRB2, GPX3, CYBA, TOB1, PDGFA, IKZF1, LYN, SEMA3B,
DES, CTSH, SULT1C2, GEM, DAXX, DKK1, FEN1, TRIP6, NOP56, MRM2, EPHA3, TAP1, SAT1, FABP4, GJA1, ACTA2, ALDH1A3, ADAM28, P4HTM, ADAT1, MZT2A, MPZL2, KRT16, GSDME, SH3YL1,
TRIM22, FAM111A, KLF10, LY96, PDLIM5, SH3GL3, KLK11, ISCU, IGFBP6, RNASET2, EDRF1, TP63, GSAP, PLK3, ZMAT3, YME1L1, ESR1, STEAP1, FOSB, ITGB4, NAGK, TFRC, HLA-DMA, PRDX2, CITED2,
ATF3, RELN, PDLIM3, SERPINE1, PLK2, CD46, ABCA8, IER5, PARP2, TIMP1, SCYL3, OFD1, MXRA7, CSTA, ZNF226, ST6GALNAC5, MUC5AC, TIGAR, FDXR, TRIM45, MED17, TNFRSF10B, TSPAN1, ATP8B1, TRAPPC4,
GMPR2, RPL10, CYP1B1, RND3, SLC6A14, RAD51C, RAB40B, NAT9, ENGASE, BTG2, NXT1, ZDHHC4, FIS1, TPD52L1, LGALS1, GGA3, CNN1, TFF1, MSLN, ADA, BLNK, DDB2, GALNT12, GPX1, SPATA20,
POLR2H, NKX3-1, ZNF593, INPP1, TM7SF2, ANKRA2, ALDOC, PCNA, SMG8, AVPI1, PPM1D, TPM2, HSPB8, DEPTOR, TMC5, NOL8, IFT25, MRPS16, NMB, FANCL, CCNE2, SST, LDB3, SPARC, FILIP1L,
DUSP11, RSRP1, NEU1, SESN1, ZNF337, GOLGA8A, IFNGR1, SLC16A4, DSP, HLA-B, NMRK1, PPP1R3C, AREG, FN3KRP, GTF2H5, TMEM14B, F3, MS4A6A, IFI27, LUM, ST6GALNAC2, DNAJC9, KLF4, ID1, SSPN,
AMIGO2, MSMB, FAM131A, REEP1, EXOSC4, PTRH2, CHAC1, FASTKD3, GPNMB, CHMP4A, RNASE6, GSTT1, DUSP4, GTPBP8, MIOS, SERPINB6, RGS4, EIF4A3, MYRF, SEMA6A, OAT, CDKN1A, LGALS3BP, FUCA1, MS4A4A,
ITPA, RGS2, RHOD, AEN, ARHGAP29, ATP6V1G1, CHKB, BHLHE41, IRF8, SGK1, SPINK2, ITGAE, TEX2, TJP2, SFN, GPER1, GADD45A

Down-regulated or lower (246):
PAX5 FGFR1 HSPG2 GNB1 KIF11 ELAVL1 ASAP1 PODXL KIF20A MAMLD1 COL5A1 FABP1 ENG HSPA1A PDE2A CREBBP ADAMTS3 SRD5A1 FABP7 HMBOX1 CENPE HSD11B2 RNF38 TRIM24 NQO1
RGCC CP WNK1 NCOA3 ABCC1 VWF NFKB1 CDCA3 RFTN1 PSRC1 USP34 PTBP3 USP11 ARF3 AKAP12 TOP2A NR2F2 CHST11 LAPTM5 ANP32E RPS4Y1 VPREB3 STAP1 CHST15 LPP
CADM1 IL6 MBD2 BIRC5 CHD7 CLC CDC20 ELMO1 COL18A1 SLC39A8 KIF18B AQP9 SERPINA5 CTDSP2 AZU1 PRAME PXDN LMNB1 HMMR HMOX1 COTL1 BPI MMP16 NRCAM WASL
HS2ST1 RHOBTB3 NDNF HPCAL1 BUB1 AURKA PUF60 PRPF8 MCTP2 LAMA4 PIK3CB PTGS2 ARG1 DENND1B GRB14 NAMPT RBMS1 JARID2 CIT EPHX1 INSR ETV1 AQP3 SSBP2 MAGEA6
HEY2 HMGB2 SEC14L1 FAR2 INHBB KHDRBS3 HUWE1 ATP1A1 DOCK4 PRG2 FASN MAL BCAT1 STK32B IGFBP4 SPTBN1 TSC22D1 NCAPD2 TBL1X EIF1AY B4GALT1 ITPKB NUCKS1 AUTS2 NPTX2
CDKN3 SORBS2 CEACAM6 AEBP1 CST1 GAB2 PTX3 CBX5 PTTG1 ACTN1 CDKN2C SCNN1A MKI67 RAPGEF2 GPHN ATP7A OSBPL10 THY1 PRC1 PTPRG LAMC1 HNRNPD VCAM1 GNA13 YWHAE
MYO10 ZEB1 TCF12 ZHX2 ZNF586 PFKFB3 EMP2 NRP1 MAGEA12 NNMT IL6ST SLC26A2 PLK1 SON ANGPT2 MTUS1 CCNF CENPF CEACAM1 CDKN2A PON3 YWHAZ UBE2C NEBL CA12
TRIB2 FNDC3B BAZ2A LTF SLC25A13 EIF5A TNS3 CHN1 MALL LEF1 USP25 PIMREG AMMECR1 CRK PROM1 CEACAM8 ANPEP TACC3 ERG TGFB1I1 TPX2 CKAP4 CAPZB LIMCH1 APBB2
MMP11 NCF4 WWC3 E2F2 RCAN1 STK10 NCALD PLCB1 NOS3 PPP2R5E CDK6 AZGP1 PLXNA2 UBR4 SOBP LARP1 JADE2 EGFR CCNB1 CDA CLEC11A DBN1 TFPI CEBPD GALNT10
TCF7L2 COL11A1 DOCK10 GFOD1 ROBO1 GLDC GRB10 NUSAP1 UBE2S KIF4A DLGAP5 MGAM CCND1 MMP9 ZMIZ1 IGF1R FOXM1 CD93 PEG10 TNKS PRR15L
